Gene set: NOX1 knockdown 96h HA1E
Species: Homo sapiens
Database: Enrichr library L1000 Kinase and GPCR Perturbations
Set type: genes differentially expressed after knockdown, knockout, mutation or overexpression of the named gene
Resource: https://clue.io/

Up-regulated or higher (300):
ABCA11P ABCC8 ABCC9 ACACB ACTL6B ACTN3 ADAMTS13 ADAMTSL4 ADAT1 ADCY2 AGGF1 AGPAT3 AKAP8 ALPK1 ANGPT2 APBB3 APIP ARHGAP44 ASAH1 ASCL3 ATP4A BAMBI BCOR BMP3 BPTF
BRS3 BTN2A3P CACNB1 CACNB2 CALCR CAMK1G CASS4 CD177 CD300C CD68 CDC25C CDC45 CDKL3 CDON CDX4 CEP164 CETN1 CHST5 CLDN9 CLPS CNTNAP3B COL3A1 COQ4 CYP21A2 CYP2B7P
DAO DAPK2 DBF4B DCSTAMP DCX DEPDC5 DMBT1 DNAJA4 DNAJC24 DNAJC4 DOCK3 DOHH DRC4 DRD3 DYRK1A ELMO3 ELP6 EMILIN2 ENTR1 EPHA1 EPS15L1 ESRRA FAM110B FANCA FBXL18
FCER1G FGF22 FHL5 FLJ20712 FLT1 FOXL1 FOXO4 FSTL4 FZD9 GABRQ GAD2 GATC GHSR GM2A GMEB1 GML GNAO1 GNB5 GPHN GPR21 GPR63 GPR75 GRIN2B GSTCD GUF1
GUK1 H2BC6 H3C8 HADH HAL HAT1 HCN4 HNRNPH2 HOXB1 HRH2 IL19 IL1RAPL2 IL25 IL9R ILKAP KATNIP KCNG1 KCNJ5 KHDRBS2 KHK KIAA0509 KIF22 KIR2DS4 KLHL2 KLHL24
KLHL29 KPTN KRT83 KRTAP5-9 KXD1 L3MBTL1 LINC01711 LLGL1 LLPH LMO1 LMX1B LOC100130741 LOC157627 LOC440792 LOC92249 LONRF3 LPP LRRC1 LYRM9 MAPKAPK5-AS1 MASP1 MAU2 MBL1P MMP13 MMP15
MRNIP MRPL58 MTFR1 MUC6 MUC8 MUM1 MXD3 MXI1 MYL10 NAA40 NCKAP1 NDC80 NDST2 NECAB2 NFAT5 NFKBIE NKX2-5 NOD1 NOL7 NPC1 NPHP4 NR5A1 NR6A1 OCM2 OGA
OPRK1 OR10H3 OR12D3 OXCT1 P2RX7 PACC1 PARD6A PAX4 PCDH12 PCDHA10 PCSK1N PDP1 PDXDC1 PDYN PECR PHLPP2 PIDD1 PIGN PLAAT2 PLEKHF2 PLEKHM2 POLR1B POLRMT POM121 PPP1R13B
PPP2R3B PPY2P PRDM12 PRL PRSS21 PRUNE1 PRY PTCD2 PTPN1 PTPRH PXN RAD23B RADX RALGDS RBM17 RBPJ RFC5 RGSL1 RLBP1 RNF144A RNF208 RNF8 RPGRIP1 RPS16 RPS17
RPS6 RTL10 RXRG S100A5 S1PR2 SAG SARDH SCIN SEC14L5 SEMA6C SGSM2 SH3BGR SIGLEC6 SIX5 SLA SLC10A2 SLC16A8 SLC1A7 SLC22A6 SLC4A7 SPAG11A SRR SRRT SUGP1 SUGP2
SYN3 SYNJ1 SYT12 TACR1 TAOK1 TAOK3 TAS2R13 TFAP2C THPO TMEM53 TNFRSF10D TOX4 TRAPPC2 TRNAU1AP TRPA1 TRPV5 TRPV6 TTC39A TYRP1 UBB UNC5C USP27X VPS13A VPS37A VSX1
WDR19 WDR70 WNT1 WWC3 XDH XPC ZBTB39 ZBTB43 ZBTB7A ZFHX2 ZFP36L2 ZFPL1 ZKSCAN5 ZNF224 ZNF335 ZNF33B ZNF354A ZNF415 ZNF468 ZNF473 ZNF480 ZNF609 ZNF668 ZNF778 ZNF79

Down-regulated or lower (300):
CCAR2, ZFHX4, RABGGTB, C11orf24, MRPL28, C9, HDDC2, TBPL1, CAPN2, DENND2A, CCN1, RARS2, CLCA2, ITPA, CORO1B, ABCC4, MGST2, THOC2, MICU1, H2AX, SCARA3, PKD1, ACTG2, NME4, UTP25,
ATP6V0E1, TMEM214, SND1-IT1, LOC646934, TTTY2, MYO5A, SLC25A44, FUT4, NKX2-8, MKLN1, TMX1, EIF3D, PLCG1, TRAP1, TWNK, MRC2, RHBG, BICD2, MTMR8, LGALS3BP, NOAZFP, LHB, RND3, PARVB, UBE2D4,
SFRP5, GMEB2, STX12, SOCS7, CCT3, IPO5, UNC45A, RPL19, CHMP4A, LRRC37BP1, BNC1, GRIK3, NCAM2, SMAD2, MAFF, DNAJC11, STK25, LPCAT3, MYH14, LASP1, MTSS2, MARK4, GBX2, GAR1, DAZAP2,
SLC9A5, CD9, SLC38A1, WDR43, E4F1, UQCR10, GSTT4, DCTN2, MEIS3P1, PPME1, ROS1, F13B, XPO4, MRPL52, HOXA7, HNRNPU, BMP1, NXN, HEXIM1, MPI, CD96, RRP8, DCBLD2, WDR44, ZNF148,
FKBP4, CRYGB, IL16, PLEKHM1, IL36R, IFT54, RABAC1, JADE2, STMN1, HSPA4, ZHX3, TMX4, GLP1R, PIP4K2C, TRPC3, PIGC, PRDX3, BPNT2, DNASE1L1, GNAT2, PRMT2IP, STAT5B, APOBEC3C, NEK7, MAP7,
C11orf21, HTR5A, ENTPD6, MRPL39, SDF4, KIF25, G6PC3, NKIRAS2, SSTR1, PLXNA3, HNF1B, GTF2F1, RAB3GAP1, CPS1-IT1, TLE1, TUSC3, DNAH9, SEMA3D, BMP8B, TPM1, MLX, SLC35E2B, FOXM1, TRAF3, RPL14,
SF3A2, SYNC, TTC12, MATN2, COPB2, TIPIN, SNRPD3, NSMAF, MTCL2, PARVA, UBE2I, FOSL2, CYLC2, MAZ, SMAD4, PCYT1A, RNF32, EEF1G, SPTAN1, PPIB, ZWINT, MGLL, MYL12A, EMILIN1, TM9SF3,
SEPHS1, RNF126P1, HNRNPA1, BIRC5, ANKRD7, SELL, RHOQ, FBXW4, FAM110D, ADAM9, AFF3, NIN, PRDX6, CDKN2B, XBP1, LPAL2, PTPRK, TTPA, USP8, MFAP3, NF2, RPL3, KLRA1P, NUFIP1, PRKD1,
ANGPTL3, CSTPP1, DIABLO, SCGB1D2, AGBL3, PURA, UMPS, DDX47, MID1, SAFB, B4GALT1, AVEN, SLC10A1, COTL1, PATJ, AARSD1, SHOC2, IFNA4, CYLC1, TUBB6, SLC52A2, APPL2, POU3F2, RAB4A, SORBS3,
CYP2R1, NPR2, TXNRD2, STAM2, VGLL4, AFDN-DT, ATP2C1, RBMS2, CYP2C8, PHF2, POLR3D, LSM12, IFNA10, PLXNC1, SGCB, ST8SIA2, MAGED2, SLC15A2, PREP, SINHCAF, SPRYD7, ANAPC13, ASTN1, DNTTIP2, NABP2,
TP53I3, PPRC1, RNF2, PCBP4, DDX18, FOXE1, ZFHX3, RBMX2, HOXB3, TTLL5, CYP4F8, HIC1, ELOA, PDZRN4, CYP2W1, MAFB, B9D1, ATP10A, LPA, EXOSC1, PPP4R2, RAB5A, PISD, FAM168A, JAK3,
CSTA, EXT2, LRRC75B, CLASP1, UGT2B17, AKAP6, SLC67A2, TNFAIP2, ARF4, ATAD3A, NT5M, DDX23, HTR1F, TBL1Y, SLC25A20, PICALM, EIF2B1, RSPH14, KIAA0586, LBR, PRR13, PANK4, DCAF1, CXCL8, PARN
